KALRN
Homo sapiens, Harmonizome dataset LINCS L1000 CMAP CRISPR Knockout Consensus Signatures

kalirin, RhoGEF kinase. Huntington's disease (HD), a neurodegenerative disorder characterized by loss of striatal neurons, is caused by an expansion of a polyglutamine tract in the HD protein huntingtin. This gene encodes a protein that interacts with the huntingtin-associated protein 1, which is a huntingtin binding protein that may function in vesicle trafficking. Alternatively spliced transcript variants encoding different isoforms have been described. [provided by RefSeq, Jul 2008] (NCBI Entrez Gene Database, 8997)

Link: https://ncbi.nlm.nih.gov/gene/8997
Set type: gene perturbation
Association: gene-gene associations by differential expression of gene A following perturbation of gene B
Measurement: gene expression by L1000 assay

Increased expression (249):
SORD, IGFBP2, MAGEA3, TMT1A, LTF, LCN2, NUSAP1, ALOX5, SERPINF1, FGFR3, OLFM4, CSF2RB, CTSH, TRIB2, JCHAIN, LSM5, PRDX2, IGFBP5, LYZ, PCNA, CSTA, DNAJA3, PHB2, PLBD1, NMU,
ACP3, LUM, SLC6A8, SLC25A13, ARG1, MSMB, CLEC7A, SLC25A46, PLTP, FXYD3, ANXA10, RXRA, CXCL9, SEMA3C, CHKB, KLRB1, CCNB1, RNF167, MMP12, ENO3, CSRP3, SPON2, AQP9, HSD11B1, SLC2A4RG,
CTSK, IL1RN, MMP9, GINS1, FRAT2, CDC20, RAD23B, NQO2, ACP5, CROCCP2, BPHL, GAS1, HLA-DQA1, SLC25A15, IFI30, TNC, KYNU, CYP4F3, NELL2, C1R, POMZP3, PRKAR2B, CADM1, DEGS1, CENPF,
F5, C7, EPHX1, CCP110, RTN2, TACSTD2, NLRP2, MAGEA12, PBX1, CFI, BANK1, TBC1D4, WFDC1, NFE2L3, ASPM, FGFR2, HLA-DRB1, FKBP4, DCXR, CPS1, ALDH2, MT1E, NPL, COPS7A, MARCKSL1,
GMPR, ADH1C, FCN1, CYP2A6, MANSC1, COL5A1, ASPN, SLC25A11, CES1, DPYSL3, MMP7, MAFB, SH3BGRL, HNMT, ARL6IP1, HLA-DRA, MAN1C1, NIPSNAP2, GAPDH, CHN1, TBX3, CBX3, TNFAIP2, TCN1, RBM38,
IGF1, FBXO21, SLC44A4, PRPS2, PKM, COL7A1, HSDL2, HBD, NEK2, BRCA1, GSTA1, TOR3A, GCLC, RPS4Y1, TFR2, PTGES, TMC5, CPVL, LTB, SLCO1B3, PFN1, PLA2G12A, TSPAN8, CTSC, ZMIZ2,
RACGAP1, C4BPA, AMIGO2, TMPRSS4, IL7R, TPI1, AHSP, MLF2, AIF1, HDHD5, UBE3C, LDB3, CXCL10, ALDH1B1, DUOX2, C1RL, GREB1, PCYOX1L, LEF1, GOLM1, RPS6KA5, CST3, MYBL1, SOCS1, DUT,
LRIG1, CD74, AKR7A3, SKP2, PPP3CA, IRAK3, PTPRZ1, COLEC11, IARS2, CLEC4A, NPM3, CASP8, S100A8, EPAS1, RANBP1, PLA2G4A, MT1F, IL33, PKIG, SDF4, MNDA, PLK1, RARRES2, MACROD1, CCL19,
PSRC1, PTMS, DAXX, SDC1, CD40, C1orf115, PPT1, AKR7A2, RLIG1, GATA2, COL10A1, MT1G, CDH1, SPCS3, EMILIN1, CENPU, FECH, MMD, PIM2, CALD1, SELENBP1, ANGEL2, CCNA2, C3, SLC16A1,
THY1, CPOX, LY75, GREM1, GGCT, MMP8, CXCL13, SULT1A1, RAMP1, LMNB1, FPGS, MAF, EIF2AK2, NKX3-1, RRM2, CFD, CTNNAL1, PARK7, RIN2, TBC1D9, ZWINT, CCR7, IL2RB, NCAPD3

Decreased expression (250):
TM4SF1, BEX1, CRYAB, KLF6, ISG20, AKAP12, PAPSS2, EGR1, MALL, SNAP25, TFPI2, TCTA, TENT5A, UCHL1, FOXD1, TNFAIP3, SERPINB2, PITX3, EMX2, DKK1, STC2, EMP1, PMAIP1, ATF3, MGLL,
DDIT3, FOSL1, ADAMTS1, CCN2, MAP7, NEFM, KHDRBS3, RCAN1, HMOX1, FBN2, DUSP2, MEN1, NDRG1, DNAJB6, PPP1R15A, PPP2R5E, PLK2, PPP1R3C, SLC38A1, SPRY2, ADM, SCRG1, RGS4, INHBA, ABCB1,
STMN2, RGS5, OXTR, NR4A2, NPC1, GADD45A, ADGRG2, SPRY1, SPRY4, KRT19, CTSZ, TRIB3, DUSP5, ALAS1, POSTN, STC1, BTF3P11, ASNS, CHAC1, SLC35G2, DYNLL1, SERTAD2, BMP2, GAB2, HBEGF,
ELMO1, CHGB, VLDLR, POLR2D, MEG3, KDELR3, PEG10, SLC26A2, JMJD1C, CDKN1A, PIEZO2, IGFBP6, HDAC9, NCK1, HSPA1A, PLXNA2, IL1R2, ZNF22, ARMCX1, FRS2, TTC39A, MAFF, GPATCH8, APBB2, BCAT1,
APOLD1, P3H2, ADGRL2, MEOX2, TXNDC9, MYOF, SCGN, TOX, GPC3, TWIST1, NRCAM, PCCB, FAM30A, PCSK1, PROM1, RAB11FIP2, CXCL8, MCM2, SMAD3, MYO6, DHRS7, FYN, SYT1, DUSP1, CGRRF1,
PTPRE, GRIA2, GPX7, GPX3, ZNF83, CXCL2, SPAG9, HAPLN1, CHRNA3, KCNJ16, PODXL, PAM, SLC7A11, ANKRD11, IL1B, SNHG14, CALCOCO2, SLC4A4, SEL1L3, NMNAT2, USP6NL, CALCA, EIF6, NAPG, ATP9A,
SERPINB1, YPEL5, SPRED2, PLCB1, FLT3, YIPF5, PNMA2, CDH6, ARHGAP29, TACC2, FAM107A, HOXB7, ARHGEF2, MN1, PFKP, SWAP70, UBE3B, ESM1, C3orf52, SYNE3, AGO2, CD34, SOX11, PDGFD, CRCT1,
PLPP3, FOSL2, PLCE1, DCTN4, PDZK1, ZNF331, TCP11L1, CREB3L2, RHOBTB3, SORBS3, FAM110B, BTG1, LPIN1, ACLY, SOWAHC, TBC1D1, MRPS30, FGF2, KANK1, GMFB, RGCC, DOK5, B4GALT6, GALNT14, DCHS1,
CA12, FAR2, PRSS3, RBM34, COPA, CBLB, EZR, NRG1, TTC28, TSC22D1, SERPINI1, ASAP2, EFNA1, ATP8A1, PELI1, TAC1, TMED10, DNAJB9, FHL1, NDRG4, HAS2, DDX10, MBNL2, PSMD2, ARHGEF10,
TEX10, SC5D, ITGA10, ETV5, SLC26A3, COPB2, MCTP1, TRAF3IP2, MS4A12, LRP2, MBOAT7, HSPB8, RIT1, DAB2, YWHAH, KCNK12, ATF6, IL6, FZD4, LOC283683, UBE2L6, TAGLN3, RRAGC, SMURF2, ZFP36
